Silenced gene: CGNL1
Species: Homo sapiens
Database: CM4AI KOLF21J CRISPRi Gene Perturbation Atlas, Harmonizome

Up-regulated genes (213):
ADAT2, B3GALT4, CYP17A1, PLIN4, ISM2, OVCH2, ADAM20, HAPLN2, SLC22A7, KCNC2, SEZ6L, PF4, TNNI1, LAMB4, MESP2, HNRNPU, ZNF831, RSPH1, PROP1, B4GALNT2, BRINP2, SPTLC3, SLX4IP, C3, APLN,
ASIC3, DYDC1, GPAT3, C16orf95, CCK, CEL, AP5S1, KREMEN2, PTGS1, ADM5, TAT, PDCD1LG2, KLF3, NKX6-2, PRB3, ZC3H11C, MYO1G, AIPL1, B3GNT8, TMEM81, HPR, WNT10B, TFCP2, PROB1, DUSP29,
C1orf202, KLHDC1, LRRC74A, EFCAB12, TAS2R31, VTCN1, CLEC6A, GLYATL1B, MSX1, CNTF, HEATR1, CARD10, SPDYE11, ABHD1, REEP1, PLSCR1, TKTL1, RSPH10B2, LRRC52, DEFB109B, MAB21L3, GP1BA, WFDC13, ODAPH, DNAH6,
RBP4, PRDM1, FIBIN, RGS3, MAL2, NUDT18, TCF24, PATE2, ARHGAP15, UBE2L5, STAR, IL1A, SCLY, S100A14, LGALS4, UBXN10, ACKR4, WNT4, GALNT5, CIST1, HIGD1C, TREH, SERPINA11, TCAF2, ABHD15,
MIP, PTPRR, CRAT, TMPRSS7, SPINK14, TRHR, TLR2, PSD4, TFAP2C, GFRA3, VWF, PHOSPHO1, PRR15L, STAG3, DSE, PCDHGA2, PVRIG, IZUMO4, PSCA, NOTCH2NLB, GUCA1A, TMEM150B, CILP, CCR9, PRM1,
NHS, EVPL, CPLX1, ATP9A, IDI2, EXTL3, CD38, GCK, SRPX2, DND1, RAB28, HSFX3, UCP3, TOMM20L, MEIOSIN, HAS1, ASCL3, PI15, SLC6A18, EPCIP, CD86, OTUD7B, SHC2, KRTAP13-4, MAGI2,
SLC35G6, XK, SCGB3A1, ROPN1L, HAVCR1, LOXHD1, PCDH12, CYP2J2, OLAH, CORT, ZCCHC18, H4C4, LOC124900192, APOC2, C4orf50, CCR3, GAB4, PSG3, TDRD9, OAF, TPPP3, ACSM1, KCNA6, ZNF536, SYNGR3,
PARD3, NIBAN3, ZNF598, CHADL, EIF4E1B, DNAJC5G, MGAT1, CIBAR2, GATM, AKR1D1, NLRC4, DAO, OR2AG1, SLC52A1, CHRD, FAM47E, LOC124905976, TRPM5, NLRP1, GET1, SPIRE2, PSD, AKAP6, HMGCLL1, FNDC8,
HGFAC, FGR, PEAK3, CBLB, NPIPB8, ZC3H14, UCN, MS4A6E, ITPKA, ITGB1BP2, TLR4, CTSO, LMNB2
